DIS3L
Homo sapiens, CM4AI KOLF21J CRISPRi Gene Perturbation Atlas, Harmonizome

Up-regulated genes (223):
ACP4, ACSM5, ACTL8, ADRA1B, AGAP2, ALKAL1, AMIGO3, ANGPTL3, ANGPTL7, ANKRD53, APOC4, AQP10, AQP6, AQP7, ARPP21, ASB10, ASCL1, ATP12A, ATP2B3, ATP4B, ATP5MK, ATP6AP1, BBS7, BDP1, BHLHA9,
BIN2, BNC1, C12orf43, C17orf114, C5AR2, CACNG1, CATSPERT, CCDC152, CCDC187, CCDC190, CCDC42, CCNA1, CCNB1IP1, CCNB3, CCP110, CCR6, CCR9, CD5, CD8A, CDAN1, CES4A, CKAP4, CLASRP, CLDN2, CLEC18B,
CLEC4D, CLEC5A, CNR2, COL15A1, COL22A1, COX7A1, CRLF1, CST1, CST11, CX3CR1, CYP2J2, CYP4A22, CYP4F12, DKC1, DLG1, DLX3, DNASE1L2, DSTN, DYNLL1, E2F2, EMCN, ENDOU, ESAM, F11R, FAAP100,
FAM228A, FAM9B, FAT4, FBXL3, FFAR4, FGD6, FHL5, FMR1NB, FOSL1, GBX1, GEMIN2, GJB3, GPR132, GPR21, GPR37L1, GPR55, GPR61, GRAPL, GRIN1, GYPB, HES1, HES2, HINFP, HIPK4, HORMAD2,
HSF2BP, HTD2, IL19, IPPK, IQCK, IRGM, IRS2, ISL2, ITGAM, KIN, KL, KRTAP13-4, KTI12, LAMB3, LGSN, LRRC71, LRRC74A, LRTM3, LYNX1, MAML3, MAP3K7CL, MBD3L3, MEIG1, MSX2, MUC20,
MYH6, MYH8, MYH9, MYL4, MYMK, MYOM1, NANOGNB, NDUFS6, NFYC, NIPSNAP1, NRROS, NRSN1, NTSR2, OAZ1, OR1M1, OR8D4, P2RX2, PAX4, PCDHB1, PCDHB6, PFKFB1, PGLYRP4, PHF24, PKD2L1, PLEKHJ1,
PNLDC1, PNLIP, POLR2F, PRG4, PRH2, PRICKLE2, PRICKLE4, PRODH2, PRSS38, PSG9, PSMA4, PSMA6, PTGS1, PTPRC, PVALEF, RAET1G, RAMAC, RAP1A, RIMBP3C, RNASE6, ROPN1B, RPL37, SCD5, SCRT2, SEL1L2,
SEPTIN12, SLAMF1, SLC17A8, SLC38A8, SLC6A2, SLCO1C1, SMCO3, SMIM38, SNX19, SOFU1, SPDYE9, SPEGNB, SPI1, SRMS, SRPK3, SRRM1, SSR2, STAP1, STARD3NL, STMP1, SULT2A1, SUPT4H1, TAPBPL, TAS2R19, TESPA1,
TH, TMEM132E, TMEM176A, TMEM31, TOMM20L, TOPAZ1, TREM2, TRIM15, TSGA13, TTLL10, TYRP1, UBA7, UBE2V2, UPB1, VCX3B, WDR48, YIPF7, ZAN, ZNF121, ZNF34, ZNF596, ZNF805, ZPBP
